Gene list: CPC006 AGS 6H-BRD-K31342827-12.12
Species: Homo sapiens
Database: Enrichr library LINCS L1000 Chem Pert
Set type: genes differentially expressed after treatment with a drug or compound
Resource: https://clue.io/

Up-regulated or higher (146):
LDB3, SYT12, MAP3K7, COPS7B, P2RY13, NOTCH1, NRP2, SLCO5A1, CTSL, NR0B2, GABBR2, IER3IP1, HIP1R, TMEM161A, MARS1, MPP3, GNB5, CLPX, INTS9, P2RY2, PGAM1, CHMP4A, DECR2, LILRA2, KATNA1,
TAPBPL, KRAS, TFCP2, PRR14, IL17RC, HUNK, IFT122, CHRDL1, AASS, SNX4, TCP10L3, ZNF780B, DTX2, RPS6KB1, TRBV10-2, TANK, NPDC1, ANKRA2, JUN, IL22RA1, PIN1P1, MAPKAP1, DRG2, DKFZP434A062, DBI,
ZNF493, KCNN4, OTUB1, PVALB, GCLC, FOXM1, JMJD7, IGLL1, NRP1, L1CAM, IL16, KCNQ1, KLF9, NAXD, TALDO1, BBIP1, THY1, ABCE1, NBR1, CADM4, PVR, NOS2, ADH5, EXT1, AOX1,
INF2, TBC1D1, NR0B1, ENPP1, PPFIBP2, DOCK10, DYSF, NAV2, DDX4, COPS8, TRIB3, CDC14A, LSM14A, PTGDR, SEC23A, IL13RA1, GYG2, IFNGR1, SOS2, NRXN2, CPSF4, DTNA, KRT31, TJAP1, TANC2,
MOG, PPIA, KCNK5, SRCAP, ITGB1BP1, PRPF18, IDH3A, KIAA0894, LMO4, NR2E3, CDK2AP1, HSPA1L, ULK2, ZNF329, B9D2, PRKCI, CBFA2T2, KCNB2, MEAK7, ITSN2, IGHM, PTPN22, ZKSCAN4, POU4F2, KDM4A,
TGM2, LMX1B, TLR5, NPRL3, NOTCH2, TM6SF1, ST8SIA3, ING1, HAVCR1, PRPF4, KCNMA1, H4C6, DEXI, FASTKD5, MEIS3P1, ERBB3, CRBN, KCTD7, HNRNPA3, DOCK6, HUS1

Down-regulated or lower (100):
ABCD1 ABHD2 ACAP1 ADGRB3 ADM ADPRH AGBL2 AK2 AKR1C1 AMPD2 AMZ2 ANGPTL2 APEH ARHGAP15 ARHGEF6 ARID1A ASIC2 ATF7IP ATP4A ATP6V0E2 ATXN2L BCAT1 BLVRB BOP1 BTG2
CAPNS1 CASP10 CATSPERG CCDC33 CCDC40 CCL18 CCL5 CCNB1 CDK5R1 CENPS CHD7 CLN5 COA3 COG7 COL1A1 COX5A CYB5R4 CYTL1 DCP1A DCPS DCTN5 DDR2 DEPDC5 DKK3 DMP1
DNAJA1 DNPH1 DOK4 DPY19L1 DPY19L2P2 DPYD E2F2 EDN1 EEF1D EHMT1 EML4 EPM2A ERVMER34-1 ESRRA FAM120A FDFT1 FFAR3 FGFR3 FMO2 GABRA4 GINS2 GNAI2 GSTZ1 H3C11 HCG4
HCG4B HDAC6 HEMK1 HHEX HNF4A KIF5C KNOP1 LHX1 MBOAT7 MMP1 NALF2 NPRL2 NUDT7 PRKAR1B SMNDC1 SRGN STAT5B TBC1D9B TMEM97 TNFRSF4 UFM1 UTP25 ZC2HC1C ZMIZ1 ZNF232
